Balsalazide (sodium hydrate)_SW48
Homo sapiens, Harmonizome dataset Tahoe Therapeutics Tahoe 100M Perturbation Atlas

Balsalazide (sodium hydrate) perturbation in SW48 cell line (Tahoe Therapeutics)

Set type: drug perturbation
Association: gene-drug perturbation associations by differential expression of gene following drug perturbation
Measurement: gene expression by RNA-seq

Increased expression (100):
- EGFR (epidermal growth factor receptor)
- SLC2A1 (solute carrier family 2 member 1)
- IMMP2L (inner mitochondrial membrane peptidase subunit 2)
- CCSER1 (coiled-coil serine rich protein 1)
- LAMA4 (laminin subunit alpha 4)
- RCOR1 (REST corepressor 1)
- RAD51B (RAD51 paralog B)
- HMGA2 (high mobility group AT-hook 2)
- AKAP13 (A-kinase anchoring protein 13)
- FHIT (fragile histidine triad diadenosine triphosphatase)
- FAT1 (FAT atypical cadherin 1)
- MGAT5 (alpha-1,6-mannosylglycoprotein 6-beta-N-acetylglucosaminyltransferase)
- OSBPL10 (oxysterol binding protein like 10)
- ATXN1 (ataxin 1)
- NUP50 (nucleoporin 50)
- SLC30A10 (solute carrier family 30 member 10)
- SEMA3B (semaphorin 3B)
- DYNC1H1 (dynein cytoplasmic 1 heavy chain 1)
- EEF1A1 (eukaryotic translation elongation factor 1 alpha 1)
- SMYD3 (SET and MYND domain containing 3)
- SLC4A7 (solute carrier family 4 member 7)
- SMAD3 (SMAD family member 3)
- ABR (ABR activator of RhoGEF and GTPase)
- TBC1D5 (TBC1 domain family member 5)
- DCBLD2 (discoidin, CUB and LCCL domain containing 2)
- NAALADL2 (N-acetylated alpha-linked acidic dipeptidase like 2)
- IGSF9B (immunoglobulin superfamily member 9B)
- SORL1 (sortilin related receptor 1)
- MPRIP (myosin phosphatase Rho interacting protein)
- HDAC4 (histone deacetylase 4)
- TNS3 (tensin 3)
- NCEH1 (neutral cholesterol ester hydrolase 1)
- DOCK5 (dedicator of cytokinesis 5)
- HSPA8 (heat shock protein family A (Hsp70) member 8)
- KITLG (KIT ligand)
- ZHX2 (zinc fingers and homeoboxes 2)
- MTUS1 (microtubule associated scaffold protein 1)
- LRBA (LPS responsive beige-like anchor protein)
- SAMD4A (sterile alpha motif domain containing 4A)
- SYNE2 (spectrin repeat containing nuclear envelope protein 2)
- GATAD2A (GATA zinc finger domain containing 2A)
- ZNRF3 (zinc and ring finger 3)
- PHLDA1 (pleckstrin homology like domain family A member 1)
- PARD3B (par-3 family cell polarity regulator beta)
- CDC42BPB (CDC42 binding protein kinase beta)
- PRELID2 (PRELI domain containing 2)
- MYO5B (myosin VB)
- MBNL1 (muscleblind like splicing regulator 1)
- AHNAK (AHNAK nucleoprotein)
- ANK3 (ankyrin 3)
- EFNB2 (ephrin B2)
- SH3RF2 (SH3 domain containing ring finger 2)
- WWOX (WW domain containing oxidoreductase)
- MBOAT2 (membrane bound glycerophospholipid O-acyltransferase 2)
- ATL2 (atlastin GTPase 2)
- TRAPPC9 (trafficking protein particle complex subunit 9)
- FHL2 (four and a half LIM domains 2)
- RRM2 (ribonucleotide reductase regulatory subunit M2)
- SGMS2 (sphingomyelin synthase 2)
- EHBP1 (EH domain binding protein 1)
- USP9X (ubiquitin specific peptidase 9 X-linked)
- SAMD5 (sterile alpha motif domain containing 5)
- CMIP (c-Maf inducing protein)
- CLDND1 (claudin domain containing 1)
- EXOC4 (exocyst complex component 4)
- RAPH1 (Ras association (RalGDS/AF-6) and pleckstrin homology domains 1)
- SPRED2 (sprouty related EVH1 domain containing 2)
- FRMD8 (FERM domain containing 8)
- TGFBR2 (transforming growth factor beta receptor 2)
- LGALS12 (galectin 12)
- RASAL2 (RAS protein activator like 2)
- VPS13B (vacuolar protein sorting 13 homolog B)
- FLNA (filamin A)
- SLC5A3 (solute carrier family 5 member 3)
- NAB1 (NGFI-A binding protein 1)
- DIAPH3 (diaphanous related formin 3)
- EGR3 (early growth response 3)
- OBSCN (obscurin, cytoskeletal calmodulin and titin-interacting RhoGEF)
- TCF7L2 (transcription factor 7 like 2)
- SERTAD2 (SERTA domain containing 2)
- EIF4G1 (eukaryotic translation initiation factor 4 gamma 1)
- MAD1L1 (mitotic arrest deficient 1 like 1)
- FOS (Fos proto-oncogene, AP-1 transcription factor subunit)
- LEMD1 (LEM domain containing 1)
- EPHA2 (EPH receptor A2)
- KSR2 (kinase suppressor of ras 2)
- ITPR3 (inositol 1,4,5-trisphosphate receptor type 3)
- CREB5 (cAMP responsive element binding protein 5)
- UTRN (utrophin)
- FBXL17 (F-box and leucine rich repeat protein 17)
- KCNH8 (potassium voltage-gated channel subfamily H member 8)
- DOCK1 (dedicator of cytokinesis 1)
- JARID2 (jumonji and AT-rich interaction domain containing 2)
- SCFD1 (sec1 family domain containing 1)
- SPIDR (scaffold protein involved in DNA repair)
- POLA1 (DNA polymerase alpha 1, catalytic subunit)
- BICD1 (BICD cargo adaptor 1)
- NFIB (nuclear factor I B)
- DSPP (dentin sialophosphoprotein)
- MTA1 (metastasis associated 1)

Decreased expression (100):
PTMA, RPS6, GAPDH, TPT1, RPL35A, IER3, RPS8, TMSB10, RPL26, RPLP1, RPL37A, RPL34, ACTG1, RPS3, RPS24, RPS12, RPS29, HSP90B1, RPS19, RPL12, HSPA5, RPL9, RPS13, RPLP2, EIF1,
RPL11, RPL31, RPS27A, RPS25, PABPC1, RPL23, RPL32, RPL5, RPLP0, HLA-B, RPL7A, CD55, P4HA1, AREG, ANXA1, RPL19, RPS21, HSP90AB1, GOLGA4, RPS14, RPS23, ERO1A, RPS17, RPL36, NAP1L1,
S100A6, RACK1, RPS15, LDHA, RPS2, LOC102724023, MT2A, TAF1D, RPL17-C18orf32, RPL8, RPS10, RPL37, RPL36A, RPL38, PPP2R2A, RPL7, RPL15, RPS5, RPL13A, RPL28, RPS11, PRRC2C, RPS27, GARS1, RPS16,
EREG, NPM1, RAB1A, PNISR, FTL, RPS4X, HSP90AA1, MTDH, LAMB3, TPM4, NDRG1, RBM39, PKM, PDE4B, S100A10, ENO1, RPL27A, SEPTIN7, RPL10A, VIM, HMGA1, EIF5B, ARL6IP1, EEF1B2, GPRC5A
